Organism: Homo sapiens
Source: Enrichr library LINCS L1000 Chem Pert
Set type: genes differentially expressed after treatment with a drug or compound
Resource: https://clue.io/

Up-regulated or higher (130):
- H2BC5 (H2B clustered histone 5)
- GPC1 (glypican 1)
- SESN1 (sestrin 1)
- OGN (osteoglycin)
- EFNA1 (ephrin A1)
- SPON2 (spondin 2)
- ASPN (asporin)
- HCFC1R1 (host cell factor C1 regulator 1)
- PLPP1 (phospholipid phosphatase 1)
- TNNC1 (troponin C1, slow skeletal and cardiac type)
- HLA-B (major histocompatibility complex, class I, B)
- GULP1 (GULP PTB domain containing engulfment adaptor 1)
- ST6GALNAC2 (ST6 N-acetylgalactosaminide alpha-2,6-sialyltransferase 2)
- PRUNE2 (prune homolog 2 with BCH domain)
- CFB (complement factor B)
- C1RL (complement C1r subcomponent like)
- OSR2 (odd-skipped related transciption factor 2)
- ATP2B4 (ATPase plasma membrane Ca2+ transporting 4)
- SPG11 (SPG11 vesicle trafficking associated, spatacsin)
- SELENBP1 (selenium binding protein 1)
- NFIL3 (nuclear factor, interleukin 3 regulated)
- SLC6A8 (solute carrier family 6 member 8)
- IARS2 (isoleucyl-tRNA synthetase 2, mitochondrial)
- PHYH (phytanoyl-CoA 2-hydroxylase)
- NFKBIA (NFKB inhibitor alpha)
- C14orf132 (chromosome 14 open reading frame 132)
- CCN3 (cellular communication network factor 3)
- SULT1A1 (sulfotransferase family 1A member 1)
- TMEM47 (transmembrane protein 47)
- DCLK1 (doublecortin like kinase 1)
- SOX4 (SRY-box transcription factor 4)
- NEU1 (neuraminidase 1)
- JUN (Jun proto-oncogene, AP-1 transcription factor subunit)
- TPP1 (tripeptidyl peptidase 1)
- ANXA4 (annexin A4)
- TOX3 (TOX high mobility group box family member 3)
- MTSS1 (MTSS I-BAR domain containing 1)
- COLEC12 (collectin subfamily member 12)
- ST6GAL1 (ST6 beta-galactoside alpha-2,6-sialyltransferase 1)
- TGFBR3 (transforming growth factor beta receptor 3)
- ABLIM1 (actin binding LIM protein 1)
- PIR (pirin)
- IDH1 (isocitrate dehydrogenase (NADP(+)) 1)
- HMGCR (3-hydroxy-3-methylglutaryl-CoA reductase)
- PIK3R1 (phosphoinositide-3-kinase regulatory subunit 1)
- TSPAN7 (tetraspanin 7)
- VTCN1 (V-set domain containing T cell activation inhibitor 1)
- CX3CR1 (C-X3-C motif chemokine receptor 1)
- FTH1 (ferritin heavy chain 1)
- PYCARD (PYD and CARD domain containing)
- TSPAN31 (tetraspanin 31)
- ATF3 (activating transcription factor 3)
- PIK3C2B (phosphatidylinositol-4-phosphate 3-kinase catalytic subunit type 2 beta)
- MEIS2 (Meis homeobox 2)
- ADH1B (alcohol dehydrogenase 1B (class I), beta polypeptide)
- CPQ (carboxypeptidase Q)
- HTR2B (5-hydroxytryptamine receptor 2B)
- PDGFC (platelet derived growth factor C)
- FLRT2 (fibronectin leucine rich transmembrane protein 2)
- DEPTOR (DEP domain containing MTOR interacting protein)
- MVP (major vault protein)
- ACKR3 (atypical chemokine receptor 3)
- IFI6 (interferon alpha inducible protein 6)
- SFRP4 (secreted frizzled related protein 4)
- AHNAK (AHNAK nucleoprotein)
- ORAI3 (ORAI calcium release-activated calcium modulator 3)
- GBP2 (guanylate binding protein 2)
- CRABP2 (cellular retinoic acid binding protein 2)
- ISG15 (ISG15 ubiquitin like modifier)
- HMOX1 (heme oxygenase 1)
- DCN (decorin)
- RGCC (regulator of cell cycle)
- FCGBP (Fc gamma binding protein)
- RNASE1 (ribonuclease A family member 1, pancreatic)
- FILIP1L (filamin A interacting protein 1 like)
- CRYAB (crystallin alpha B)
- SCGB2A1 (secretoglobin family 2A member 1)
- ASS1 (argininosuccinate synthase 1)
- SOX2 (SRY-box transcription factor 2)
- CLIC5 (CLIC family member 5)
- H2AC6 (H2A clustered histone 6)
- HLA-E (major histocompatibility complex, class I, E)
- PDGFD (platelet derived growth factor D)
- INSIG1 (insulin induced gene 1)
- THBS2 (thrombospondin 2)
- APOD (apolipoprotein D)
- NEAT1 (nuclear paraspeckle assembly transcript 1)
- BCL6 (BCL6 transcription repressor)
- SERPINF1 (serpin family F member 1)
- GSTA1 (glutathione S-transferase alpha 1)
- COL21A1 (collagen type XXI alpha 1 chain)
- TRIM22 (tripartite motif containing 22)
- MEF2C (myocyte enhancer factor 2C)
- SCGB1D2 (secretoglobin family 1D member 2)
- NOTCH1 (notch receptor 1)
- P2RX4 (purinergic receptor P2X 4)
- YPEL5 (yippee like 5)
- GPNMB (glycoprotein nmb)
- C3 (complement C3)
- NUPR1 (nuclear protein 1, transcriptional regulator)
- SH3BGRL (SH3 domain binding glutamate rich protein like)
- EPHX1 (epoxide hydrolase 1)
- MYO1D (myosin ID)
- TM7SF2 (transmembrane 7 superfamily member 2)
- NDRG2 (NDRG family member 2)
- GJA1 (gap junction protein alpha 1)
- MATN2 (matrilin 2)
- CITED2 (Cbp/p300 interacting transactivator with ED-rich tail 2)
- PROM1 (prominin 1)
- GAS1 (growth arrest specific 1)
- HMGCS1 (3-hydroxy-3-methylglutaryl-CoA synthase 1)
- MAF (MAF bZIP transcription factor)
- SPTSSA (serine palmitoyltransferase small subunit A)
- SCNN1A (sodium channel epithelial 1 subunit alpha)
- IRF9 (interferon regulatory factor 9)
- TNFSF10 (TNF superfamily member 10)
- TTC39A (tetratricopeptide repeat domain 39A)
- SPON1 (spondin 1)
- BTG2 (BTG anti-proliferation factor 2)
- SDHC (succinate dehydrogenase complex subunit C)
- TRIM2 (tripartite motif containing 2)
- SPP1 (secreted phosphoprotein 1)
- CD14 (CD14 molecule)
- FEZ1 (fasciculation and elongation protein zeta 1)
- DDX60 (DExD/H-box helicase 60)
- METRN (meteorin, glial cell differentiation regulator)
- MDK (midkine)
- SLC2A3 (solute carrier family 2 member 3)
- GSN (gelsolin)
- CSF1R (colony stimulating factor 1 receptor)

Down-regulated or lower (121):
- ACOT7 (acyl-CoA thioesterase 7)
- ACTN1 (actinin alpha 1)
- ALDH1A3 (aldehyde dehydrogenase 1 family member A3)
- AMD1 (adenosylmethionine decarboxylase 1)
- ANP32E (acidic nuclear phosphoprotein 32 family member E)
- ATAD2 (ATPase family AAA domain containing 2)
- AURKA (aurora kinase A)
- AURKB (aurora kinase B)
- BAG3 (BAG cochaperone 3)
- BIRC5 (baculoviral IAP repeat containing 5)
- BOP1 (BOP1 ribosomal biogenesis factor)
- BRCA1 (BRCA1 DNA repair associated)
- CCNA2 (cyclin A2)
- CCND1 (cyclin D1)
- CCNF (cyclin F)
- CD24 (CD24 molecule)
- CDC6 (cell division cycle 6)
- CDCA4 (cell division cycle associated 4)
- CDK1 (cyclin dependent kinase 1)
- CEMIP2 (cell migration inducing hyaluronidase 2)
- CENPF (centromere protein F)
- CENPN (centromere protein N)
- CEP55 (centrosomal protein 55)
- CKS1B (CDC28 protein kinase regulatory subunit 1B)
- CKS2 (CDC28 protein kinase regulatory subunit 2)
- COL4A2 (collagen type IV alpha 2 chain)
- CPVL (carboxypeptidase vitellogenic like)
- CXCL13 (C-X-C motif chemokine ligand 13)
- DDX21 (DExD-box helicase 21)
- DKK1 (dickkopf Wnt signaling pathway inhibitor 1)
- DLGAP5 (DLG associated protein 5)
- DNAJC12 (DnaJ heat shock protein family (Hsp40) member C12)
- DTL (denticleless E3 ubiquitin protein ligase adapter)
- DUSP4 (dual specificity phosphatase 4)
- DUSP6 (dual specificity phosphatase 6)
- EFHD2 (EF-hand domain family member D2)
- ELK3 (ETS transcription factor ELK3)
- EPHA2 (EPH receptor A2)
- ETV1 (ETS variant transcription factor 1)
- EXO1 (exonuclease 1)
- FABP5 (fatty acid binding protein 5)
- FOSL1 (FOS like 1, AP-1 transcription factor subunit)
- GINS2 (GINS complex subunit 2)
- GPER1 (G protein-coupled estrogen receptor 1)
- GPRC5A (G protein-coupled receptor class C group 5 member A)
- GTSE1 (G2 and S-phase expressed 1)
- HBEGF (heparin binding EGF like growth factor)
- HELLS (helicase, lymphoid specific)
- HJURP (Holliday junction recognition protein)
- HMGA1 (high mobility group AT-hook 1)
- HMGA2 (high mobility group AT-hook 2)
- HMGB2 (high mobility group box 2)
- HSPH1 (heat shock protein family H (Hsp110) member 1)
- ID1 (inhibitor of DNA binding 1)
- ID3 (inhibitor of DNA binding 3)
- IER3 (immediate early response 3)
- IGFBP3 (insulin like growth factor binding protein 3)
- IGHM (immunoglobulin heavy constant mu)
- INHBA (inhibin subunit beta A)
- ITGB5 (integrin subunit beta 5)
- KIF14 (kinesin family member 14)
- KIF18B (kinesin family member 18B)
- KRT18 (keratin 18)
- KRT7 (keratin 7)
- KRT81 (keratin 81)
- LIF (LIF interleukin 6 family cytokine)
- LMNB2 (lamin B2)
- MAD2L1 (mitotic arrest deficient 2 like 1)
- MCM10 (minichromosome maintenance 10 replication initiation factor)
- MCM2 (minichromosome maintenance complex component 2)
- MCM4 (minichromosome maintenance complex component 4)
- MCM5 (minichromosome maintenance complex component 5)
- MCM7 (minichromosome maintenance complex component 7)
- MELK (maternal embryonic leucine zipper kinase)
- MGLL (monoglyceride lipase)
- MKI67 (marker of proliferation Ki-67)
- MMP1 (matrix metallopeptidase 1)
- MSN (moesin)
- MT2A (metallothionein 2A)
- MTHFD2 (methylenetetrahydrofolate dehydrogenase (NADP+ dependent) 2, methenyltetrahydrofolate cyclohydrolase)
- MYBL1 (MYB proto-oncogene like 1)
- MYBL2 (MYB proto-oncogene like 2)
- NCAPG (non-SMC condensin I complex subunit G)
- NET1 (neuroepithelial cell transforming 1)
- NFIB (nuclear factor I B)
- NNMT (nicotinamide N-methyltransferase)
- PAICS (phosphoribosylaminoimidazole carboxylase and phosphoribosylaminoimidazolesuccinocarboxamide synthase)
- PHLDA1 (pleckstrin homology like domain family A member 1)
- PHLDA2 (pleckstrin homology like domain family A member 2)
- PLAUR (plasminogen activator, urokinase receptor)
- POLE2 (DNA polymerase epsilon 2, accessory subunit)
- POLR2I (RNA polymerase II subunit I)
- PPARG (peroxisome proliferator activated receptor gamma)
- RFC2 (replication factor C subunit 2)
- RGS2 (regulator of G protein signaling 2)
- RRM2 (ribonucleotide reductase regulatory subunit M2)
- SHCBP1 (SHC binding and spindle associated 1)
- SLC20A1 (solute carrier family 20 member 1)
- SMC4 (structural maintenance of chromosomes 4)
- SPRR3 (small proline rich protein 3)
- SPRY2 (sprouty RTK signaling antagonist 2)
- SPRY4 (sprouty RTK signaling antagonist 4)
- SPTAN1 (spectrin alpha, non-erythrocytic 1)
- STC1 (stanniocalcin 1)
- STK17A (serine/threonine kinase 17a)
- STX1A (syntaxin 1A)
- TACC3 (transforming acidic coiled-coil containing protein 3)
- TCL1A (TCL1 family AKT coactivator A)
- TGFA (transforming growth factor alpha)
- TLR4 (toll like receptor 4)
- TM4SF1 (transmembrane 4 L six family member 1)
- TPD52 (tumor protein D52)
- TPX2 (TPX2 microtubule nucleation factor)
- TRBC1 (T cell receptor beta constant 1)
- TRIP13 (thyroid hormone receptor interactor 13)
- TSPAN5 (tetraspanin 5)
- TYMS (thymidylate synthetase)
- UBE2C (ubiquitin conjugating enzyme E2 C)
- UPP1 (uridine phosphorylase 1)
- YKT6 (YKT6 vesicular SNARE protein)
- ZWINT (ZW10 interacting kinetochore protein)

Gene set: LJP005 A375 24H-SB590885-3.33
